Set: CREBBP
Organism: Homo sapiens
Source: Harmonizome dataset CM4AI KOLF21J CRISPRi Gene Perturbation Atlas
Set type: gene perturbation
Association: gene-gene perturbation associations by differential expression of gene A following perturbation of gene B
Measurement: gene expression by RNA-seq
CREB binding protein. This gene is ubiquitously expressed and is involved in the transcriptional coactivation of many different transcription factors. First isolated as a nuclear protein that binds to cAMP-response element binding protein (CREB), this gene is now known to play critical roles in embryonic development, growth control, and homeostasis by coupling chromatin remodeling to transcription factor recognition. The protein encoded by this gene has intrinsic histone acetyltransferase activity and also acts as a scaffold to stabilize additional protein interactions with the transcription complex. This protein acetylates both histone and non-histone proteins. This protein shares regions of very high sequence similarity with protein p300 in its bromodomain, cysteine-histidine-rich regions, and histone acetyltransferase domain. Mutations in this gene cause Rubinstein-Taybi syndrome (RTS). Chromosomal translocations involving this gene have been associated with acute myeloid leukemia. Alternative splicing results in multiple transcript variants encoding different isoforms. [provided by RefSeq, Feb 2009] (NCBI Entrez Gene Database, 1387)

Increased expression (321):
NPR3, TAS1R1, GRAP2, OAZ3, ZBED6, ASPA, GC, RAB44, NHLRC1, PAX3, RNF224, ITGB7, FNDC1, GIPC3, VWA3A, SYT15B, LPA, GMNC, LEF1, DNAJC22, FXYD3, DNAH10, CLRN2, BCO1, CCDC83,
HAP1, GPR26, ADH1B, PI16, KCNJ5, TRH, IGFL4, CELF6, NXPH3, IL17B, TBX15, ADTRP, SH2D6, FOXR1, ZACN, CELA3A, PTGFR, CXCL1, OIT3, OR2AJ1, NMUR2, KIAA1755, ERAP2, RNASE9, PCDHGA12,
MNX1, VPREB3, ASCL1, TSHZ1, DIO3, ATOH7, TRPV5, RAPSN, TPSD1, HBZ, CPB1, ACVRL1, DLL4, PNLIPRP2, GNG13, ATOH8, NLRP6, MS4A4A, CPNE8-AS1, TYROBP, RAX2, PNLIPRP1, TRPC7, LY6K, HTR3E,
ARL14EPL, NDP, CCDC42, DLK1, GPX5, ST6GALNAC2, SEPTIN14, PRRT1B, MDFIC2, H3-7, DNAAF6, TENT5D, PLPP4, CALHM5, TLE7, PHF24, IRAG2, BEST3, LGSN, GDF6, MAGEB3, PRB2, ACTL10, SRPX2, RNF17,
ZNF726, NAPSA, MYO7B, SLC6A1, ZNF503, CD48, IL6, IL4, GPR83, VCX3A, CCR9, CDK5R2, PIWIL1, C1QL4, LOC124901449, SLAMF1, SH3TC2, TFEC, ZNF492, TEKT1, IL17REL, DMRT3, B4GALNT2, MORC1, OR6X1,
BTG4, DYTN, CALHM3, DLX5, TMIGD2, PRR15L, RGR, CCNI2, MST1, CLEC1A, MYLK2, LRRC46, RSAD2, CLIC3, RASGRP3, ILDR2, CCDC27, CHIT1, HKDC1, LAIR1, ITGA10, ITGB2, KLF1, PIP, NOX1,
PTGIR, BTNL3, ADGRA1, GP5, ERICH3, OR14A16, LAMB4, TMPRSS15, GALNTL5, RIIAD1, THEM5, GRAPL, EIF4E1B, GOLGA8N, LAMP5, TGM3, APOL6, AMDHD1, APOL1, ANGPTL5, PLA2G5, GOLGA8K, SLC38A11, UPK1A, VXN,
MYH2, MR1, TNFSF4, HMGN2, KISS1, PDHX, ATAT1, GSTO1, POP4, GNG5, HINT1, PCDH12, PON2, TIMCC, KLHL15, CHST4, ARPC3, LEFTY1, TRABD2A, ADI1, UCK2, CHRNA7, EHMT2, CDH6, GNS,
FRS3, FHIP2B, ACAT2, DBP, C7orf25, OPRM1, PDF, TMEM63A, TFPI, PTTG1, SCAMP1, NUS1, MRPL12, ARHGAP19, YIF1B, COA8, AIFM1, JPT2, SLC22A1, DNAJA1, PEBP4, CPO, DTX3, IMPG1, GABRD,
MDGA1, CFAP100, MMRN2, PLA2G10, PVALEF, FAM133B, DTWD2, SYT11, PITPNB, KIF27, BRF2, USPL1, NUDT11, GOLT1B, SYCE1L, MYO6, PMAIP1, EFEMP2, POLR2A, NME4, PYGL, SLC39A6, TKFC, CARNMT1, TMEM38A,
UBXN2B, ISG20L2, GGT7, CHP2, DERA, THOC3, DDX23, CCDC181, BCL10, FJX1, TUG1, ABCD3, CENPV, EEIG2, ZDHHC18, SURF6, CAPZA2, PYGO2, ADISSP, PXN, PURB, ARMCX5, SSR1, IFTAP, PPOX,
CTXN1, VEGFC, FUCA1, APOB, MIDN, CPSF1, TIGD4, ZDHHC20, ZNF695, EXOSC2, RPAIN, MRTO4, JOSD1, RITA1, MEGF8, H3-3B, TRIM8, SGO1, API5, MOSPD2, DDX42, ABITRAM, TIMM8B, ABRAXAS1, MPDU1,
HSP90AA1, CLNS1A, PAFAH1B3, LTO1, PTPN18, BEX3, CAPN3, CORT, SLIRP, ASAH1, KRTDAP, EIF4EBP2, SPAG9, ERCC5, RNF185, CLDN1, PRPF40A, RAB29, ZNF154, PPP1R2, RDH11

Decreased expression (196):
FOXO1, PI15, CNTNAP4, MUC16, ZNF385B, PCDHGA6, SYNDIG1, AMPH, DIAPH2, CDK3, ERFE, ROR1, CREBBP, TCL1B, LOXL4, MS4A12, GLYATL1B, GRIN2C, KCTD4, PF4V1, CYP7B1, SP100, OR1B1, SLC10A6, PODNL1,
OVCH1, FAM107A, CCR6, CLDN5, FOXD1, ZNF98, PIGZ, GJA9, SLC5A8, SCGN, FOXA2, KCNJ8, GLRA3, LOC124902436, GBA3, KLK6, GPR12, INSM1, CXCR2, AQP4, ARR3, LCN2, ITGA11, CCDC170, EFCAB8,
CHRFAM7A, RNF128, SOBP, SYNE1, FSD2, IFI6, RAI14, TECR, SLC1A3, NLGN4X, CCDC159, HMBS, FAM78B, NPIPB13, GJA1, FBXL7, MEI4, UGP2, GALNT17, PLPP1, FRAS1, C11orf68, IFNAR2, EYS, INTS12,
PNP, SOX4, GPRIN1, STRBP, FAM169A, CC2D2B, LRFN3, ADAMTS14, UNC5C, C6orf163, ADH4, DNAL1, DLG2, B4GALT1, SYNGR3, STIM2, RUNX1, FLT1, ZNF546, SLC39A11, FLT3LG, BEST2, KMT5C, PPP1R14A, RORA,
LRRC4C, PES1, FKBP5, C2CD2, ZNF692, C4orf33, RRM2B, FANCC, AAAS, SOCS1, DOCK2, THY1, P4HA3, SHISAL2A, HYAL1, TMEM106C, DOCK5, STXBP1, LRRC1, DCAF17, APBA2, ANKRD6, CNGA4, H4C9, ESCO2,
SLC49A4, ZFP36L1, PCDH11X, NKAP, VANGL2, NHS, SEMA4B, IL17C, MAP6, MT1F, SHISA9, SLC25A20, GPAA1, NOS1AP, MGAT5, CADM4, RHCE, SETD1B, TNIP1, PCNX1, USP43, SENP6, KCNMB4, SULF2, SNX2,
SSBP3, TMEM190, C19orf38, ZWILCH, SIK3, SPDYE17, PHF21B, TM6SF1, TRPC5, CPEB3, INAFM2, MB21D2, SMIM14, ACP6, TMEM108, DHRS7B, TYRO3, ENTREP2, CLMP, VGF, DSCAM, FGFR3, PRKCSH, NUDT14, IRF1,
DGKQ, TCF4, WDR13, AXIN1, ANKRD27, GRIN2B, RGS5, MRPS34, SLC16A5, MEGF6, SPRYD7, PFAS, CDK14, TCN2, CDS1, ZFHX4, MMP15, CHIC1, ARID4A, PPP2R2B, XYLT1
